Organism: Homo sapiens
Source: Enrichr library Disease Perturbations from GEO
Set type: genes differentially expressed in disease samples or models against controls
Resource: http://www.ncbi.nlm.nih.gov/geo/

Up-regulated or higher (315):
ACAD8, ACP5, ACRBP, ADHFE1, ADIPOR1, ADTRP, AHSA2P, AHSP, AKAP19, AKR1C3, ALOX12, AMY2B, ANKRD20A11P, ANKRD20A9P, ANKRD55, AQP10, ARHGAP27, ASCC2, BANK1, BCL2L1, BCS1L, BEX3, BLVRB, BNIP3L, BPGM,
BRAT1, BSG, BTAF1, C19orf33, CA1, CA2, CAVIN2, CCL3, CCL4, CD1D, CD27, CD33, CD72, CDK10, CHRM3-AS2, CISH, CLDN15, CLEC1B, CLEC2D, CLIC3, CLUHP3, CUTALP, CXCL2, CXCL5, DAB2,
DACT1, DCAF12, DDX11, DDX11L2, DENND2D, DGKA, DLEU1, DMTN, DRAM2, DUSP28, DYNLL1, DYSF, EGF, EIF4A2, ENDOD1, EPB42, EPHX2, ERP27, FAM30A, FAXDC2, FCER2, FCMR, FCRL1, FECH, FHIT,
FOXO3B, GADD45A, GALT, GDPD3, GFI1B, GGTA1P, GMPR, GNG11, GNG8, GOLGA8B, GP1BA, GP9, GPR146, GRAP2, GUCY1B1, H1-2, H2AC14, H2AC18, H2AC6, H2AC8, H2BC10, H2BC12, H2BC12L, H2BC21, H2BC5,
H2BC6, H2BC7, H2BC9, H3C10, H4C8, HBD, HBG2, HBM, HDC, HEMGN, HERC2P9, HNRNPH1, HNRNPU, HOXC8, HRC, ID2B, IER3, IFFO1, IFI44L, IGHA1, IGHG2, IGHV4-59, IGLV2-23, IL11RA, IL15RA,
IL18RAP, IL1B, IL2RB, IL7R, INTS6L, IP6K2, ITGA6, KBTBD11, KCNN4, KCNS1, KHDC4, KLRB1, KLRF1, KRT1, LCLAT1, LCN2, LDLRAP1, LGALS12, LGALS2, LGALS8, LGALSL, LILRA3, LINC00294, LINC00520, LINC00528,
LINC00954, LINC01003, LINC01089, LINC01410, LINC02915, LOC100130938, LOC100132352, LOC100132741, LOC100133862, LOC100286909, LOC100287497, LOC100287628, LOC100505956, LOC100506713, LOC100507025, LOC100507307, LOC100507492, LOC100510649, LOC153577, LOC284023, LOC399900, LOC642846, LY6G5C, MAFG, MCEE,
MDS2, METTL3, MLH3, MLKL, MPIG6B, MPP1, MPV17, MRNIP, MS4A1, MYOM2, NBPF10, NCAPG2, NCOA4, NEAT1, NELL2, NFE2, NFKBIA, NFKBIZ, NPIPB3, NPRL3, NPTN-IT1, NSUN5, NSUN5P1, NSUN5P2, NUP107,
OGT, OR2W3, ORMDL1, OST4, OVOS2P, OXA1L, OXNAD1, P2RX1, P2RX5, P2RY12, PABPC4, PADI4, PARVB, PDCD4-AS1, PDE4B, PDZK1IP1, PF4, PF4V1, PGRMC1, PGS1, PHC1, PIK3IP1, PIP4K2A, PIP4P2, PLA2G12A,
PLIN4, PNP, PNRC1, POM121, PPIF, PPP1R15A, PPP1R3E, PRAG1, PRKAR2B, R3HDM4, RAB27B, RAB2B, RAB3IL1, RBM4B, RBM5, RBX1, RGS18, RIOK3, RNF11, RPL23AP7, RSRP1, RUFY1, SCGB1C1, SELENBP1, SENCR,
SH2D1B, SH3BGRL2, SIAH2, SIGLEC5, SIRAL2, SLC25A37, SLC25A39, SLC35B2, SLC4A1, SLC4A2, SLC7A6, SMG1P3, SMOX, SNCA, SNHG1, SNHG17, SPATA20, SRSF2, SS18L1, STAP1, STMN3, STRADB, STX16, TARBP1, TBC1D4,
TESPA1, THBS1, THOC3, TIA1, TLR1, TM6SF1, TMC8, TMEM185A, TMEM243, TMEM40, TMOD1, TNF, TNFSF4, TRBV27, TREML1, TRIB2, TRIM58, TSPAN13, TSPOAP1-AS1, TTYH3, TUBB1, TXK, U2AF1L4, UBASH3A, UBB,
VAMP1, VIM, VIPR1, VMP1, VSTM1, XIST, XK, YOD1, ZBTB16, ZFP57, ZNF12, ZNF513, ZNF514, ZNF559, ZRANB2

Down-regulated or lower (285):
NICOL1, RGPD2, SUCLA2, CASP7, TGFBR3, MS4A7, UAP1, MICU2, DTX3L, FCGR3A, PSMA2, RTN1, CD8A, KLRC4, C15orf40, EBAG9, SUMF1, TUBA1A, MCOLN2, TXN, HCAR3, TARP, ST3GAL5, ISG15, NPC2,
GPN1, LYAR, RAB27A, UQCRFS1, NUAK1, NUP155, MT1E, KLF10, GPN3, MRPS9, MXRA7, SLC61A1, LOC338620, TOE1, GGTLC1, TMEM176B, PRELID1, GBP5, VPS4B, EEIG2, GNG10, FOSB, CRNKL1, RHOU, ERAP2,
OASL, RGS1, NUDT19, RNF20, FUNDC1, CRTAM, ANXA4, SNRNP40, SYTL2, PLAAT4, LOC100134822, SLBP, FRAT1, EGR2, SPATA2L, C12orf75, DPYSL2, NSF, ISOC1, BORCS7, HAUS7, SYT11, TRMT10C, UBE2L6, KIF21A,
SDF2L1, ATP2B1-AS1, MZT2A, FUOM, PTPRM, GLIPR2, LOC145474, PDK4, ARL6IP1, SLU7, HAT1, RAP2A, SLC31A2, HERC5, LOC200772, CDKAL1, EOMES, SLAMF7, NFIL3, LOC100996255, RTP4, A2M-AS1, VASP, PRSS23, HAUS1,
EXOC8, ADAP2, WARS1, RCN1, TLR8, ARL4A, IFI35, ARMC1, NTPCR, GSKIP, CLC, METTL18, LY96, CLEC2B, KLF11, ZBTB38, TMEM176A, IMPA2, MRPL13, MIAT, TKTL1, KIR2DS2, MARCKS, THEMIS, RDH14,
NDUFAB1, NR4A2, SMA4, NME1, SMAD7, LOC114224, POFUT4, TXNDC5, STAT1, LOC100505656, B4GALT5, CPSF3, LOC100506312, DGCR8, HSPA6, SAMHD1, ECSIT, PTGS2, NELFB, IFIT5, CDKN1C, GBP4, GAR1, MMGT1, PROK2,
CDCA7, GBP3, TASL, GOLGA5, NLRP2, UBE2E2, HLA-DRB4, CCDC167, ZNF766, SAMD9, CMSS1, TNFRSF17, LYPLA1, CBR3, JCHAIN, ADPRS, MRPL1, FCGR3B, RRM2, OLFM4, MT1F, IER3IP1, ANKRD22, GZMH, CHKB-CPT1B,
ANXA5, FEN1, PCLAF, TMEM14A, PMS2P9, DUSP5, RPS10, DEFA3, SMCO4, SECISBP2L, KIR2DS1, EPSTI1, PDP1, RSL24D1, LOC100507397, ZXDA, GDPD5, ANKDD1A, SND1-IT1, MT1HL1, HLA-DPB1, KRT72, RBBP8, SCRN1, PJA2,
NOG, SHTN1, PRDX4, SQOR, MT2A, ZNF683, IFIT2, GBP1, CYP4V2, TIFA, RASGEF1A, SPCS3, ATG4D, C1D, LOC100510542, SHLD2, CRIP1, LOC100507345, ZNF468, ZFAND6, HLA-DQA1, MRGBP, ZSWIM7, LTF, TCF7L2,
CTSL, PGM1, DKFZP586B0319, LOC285835, SEC11C, LOC339988, MRPL15, ZWINT, GSPT2, MRPS23, NSG1, IFIT3, ALYREF, ASB13, FGL2, PATL2, SERPING1, MRPL48, PSMB6, YWHAQ, VRK1, ZNF721, AIM2, PMVK, PODNL1,
MSMO1, TMEM203, OSM, EPS8, CYB5R4, PDIA6, GUSBP15, LINC00537, CXCL10, ANTKMT, ANKRD36, LAP3, BCAS2, MT1X, USP32P2, WDR11, SETP4, NIBAN1, SMS, RPS16P5, ACBD3, ADRB2, SECTM1, BST2, LY75,
GYG1, FCGR1CP, FCGR1BP, EIF4E3, CENPK, C1QA, S100P, TGFBR1, NAA80, BTBD3

Gene set: Huntington's disease DOID-12858 human GSE8762 sample 931
Study: GSE8762
